# BRD-K97309399_-666_A375_6.0_h_10.0_um

Organism: Homo sapiens
Source: Harmonizome dataset LINCS L1000 CMAP Signatures of Differentially Expressed Genes for Small Molecules
Set type: small molecule perturbation
Association: gene-small molecule associations by differential expression of gene following small molecule perturbation
Measurement: gene expression by L1000 assay

Increased expression (61):
1060P11.3, ABCA8, ADH1B, ANK2, ANPEP, ARHGEF2, ASNS, CCN5, CD163, CDKN1A, CEBPB, CLIC4, CLIC5, CPM, CYFIP2, DDIT3, F2RL1, FABP1, GARS1, GDF15, GLRX, GPR137B, GREM1, HMGCS1, HMOX1,
HSPA6, IDI1, IKZF1, IL1R1, INSIG1, LDLR, LYVE1, MAFF, MAN1A1, MERTK, MFAP5, MMD, MSMO1, MT1E, MT1F, MT1G, MT1H, MT1HL1, MT1X, MT2A, NT5E, PCK2, PHGDH, PIK3R1, PLA2G2A,
PLS1, PSAT1, PTER, QPRT, RARRES1, SQSTM1, SRPX, SYBU, TGFBR2, TGIF1, VTCN1

Decreased expression (25):
CADM1, CALML3, CD24, COPS7A, DDX3Y, EIF1AY, GJA1, HACD3, KDM5D, KLK11, KRT13, KRT6A, MARCKS, MRPS2, MUC5B, PITX1, RPS4Y1, RRS1, SLC6A8, SNX7, SPINK5, SPRR1A, SPRR1B, TMPRSS11E, TPM1
